lithocholic acid-4551
Homo sapiens, Harmonizome dataset CMAP Signatures of Differentially Expressed Genes for Small Molecules

Set type: small molecule perturbation
Association: gene-small molecule associations by differential expression of gene following small molecule perturbation
Measurement: gene expression by microarray

Increased expression (97):
AADAC, ADGRA2, ARHGAP26, ARTN, ATAD5, B3GNT3, B3GNT4, BICC1, BMP2, C11orf21, C8orf44, CADM4, CALML4, CCDC40, CD47, CDH6, CDK12, CDK13, CENPO, CEP295, CLTCL1, COPE, CSF1R, CTNS, DCAF11,
DSTYK, DTNB, EFEMP2, EPHB2, EPM2A, ESRRG, FDX1, FGF5, FRMD1, GK, GPLD1, GPR135, GPR19, HAAO, HEMK1, HIC2, HOXB2, ING2, KCNN1, KHDRBS1, KIF1C, KIF5C, LARP4B, LIMD2, LINC00260,
LOC100294391, LRRC37A4P, MDM2, MEGF6, MFAP3L, MLLT3, MS4A1, NCBP1, NCOA2, NF1, NOVA2, OR7E47P, PHEX, PIP5K1A, PPP1R7, PTCD1, PTCH2, PTP4A3, RASA3, RECQL5, RGS5, RNF6, SCARB1, SERPINB3, SIRAL2,
SLC18A2, SLC23A2, SLC2A1, SLC48A1, SLC4A7, SMAD5-AS1, SOS2, TBX2, TCP11L1, THNSL1, TNFSF18, TPM1, TRPM3, TXK, URB1, USP5, ZFX, ZNF268, ZNF407, ZNF492, ZNF589, ZNF639

Decreased expression (98):
ABCA7, ABHD17B, ADAM2, AMDHD2, ANXA2P3, ARHGAP10, ARMCX4, B3GNT2, BTF3P12, C8ORF60, CA11, CAPN15, CASZ1, CCDC106, CFAP69, CHRDL1, CLEC16A, CORO1A, CPNE7, CUZD1, CYBRD1, DCUN1D2, DEPTOR, DSPP, DUSP8,
EDIL3, EFNB1, EPN3, ERN2, FAAP100, FAM53B, FANCC, FBXL2, FCGR2A, FUT1, GALNT14, GDAP2, GJA8, GTF2I, H2AJ, H3C8, HIRA, HOXA7, IFT70A, IL4R, KDM5C, KLHL28, KLHL36, KRT86, LIME1,
LIN7B, LMTK1, LOC729164, LSM14B, LY6D, MBL1P, MFSD6, MICAL1, MRNIP, MX1, MYH15, NAG18, NCS1, NHERF1, NOCT, OR2F1, PDE6C, PDGFRL, PIGQ, PIN1, PITPNM1, PKD1L1-AS1, PLD2, POTEKP, PRMT7,
PRSS53, RAB3IL1, RGCC, RGP1, RHPN1-AS1, RUNX1-IT1, SCGB2A2, SETD1A, SLC5A2, SPIDR, SREK1IP1, STAG3L1, TAGLN, THRAP3, TRPC5, TSC22D4, TSKU, UBE2O, USP27X, XYLT2, ZNF215, ZNF442, ZNF711
